CRCGN011_HEPG2_24H:O01
Homo sapiens, Harmonizome dataset Carcinogenome Chemical Perturbation Carcinogenicity Signatures

geldanamycin 20.0 um perturbation at 24 h in HEPG2 (Carcinogenome)

Set type: small molecule perturbation
Association: gene-small molecule perturbation associations by differential expression of gene following small molecule perturbation
Measurement: gene expression by L1000 assay

Increased expression (1000):
LCN2 P4HA2 BIRC2 UBE2L6 CDPF1 DUSP14 CDK7 HSPB1 RALB P4HTM FBXO7 UBQLN2 LOC124907782 CLPX CYTH1 FRS2 TXLNG DNM1L NSDHL ABL1 DYNLT3 HMGCR GABPA BCL7B TIMP2
RAB4A ABHD4 H2BC21 CEBPZ STK10 MYO10 ADI1 SPAG7 MOK TERF2IP MBTPS1 PRKCD VAV3 TWF2 HMGCS1 FASTKD5 MSRA STIMATE FAM20B METTL16 ABCC5 EPN3 PSMB8 SACM1L PTK2
TAF13 MTRF1L ZNF208 STYK1 EZH2 LGMN TMEM109 SATB1 KITLG CASC3 ASB7 ZNF394 PAK4 ZNF780A IST1 ATP1B1 ADRB2 BNIP3L CEP97 TNIP1 ZNF460 ABI1 SPRYD7 BAG3 PARP1
PEX11A ALDOC PSMD9 CNOT8 PHKA1 UBE2L3 ATG16L1 ZNF16 HERC6 FOXO4 DGKE PCBD1 TEX10 ZNF571 LBR PPM1A ZNF675 BUD23 INPP4B TLR3 CGRRF1 TWSG1 PDLIM1 P2RY1 GNB5
JADE2 MYEF2 QSER1 ISCA1 ECD MKRN1 RASAL2 NCK2 CD48 ZNF780B ATP2C1 TMLHE DERL1 RAD21 STX17 BLCAP RAB27B SGCB DMTF1 MLNR BTN3A2 PAQR5 ZCCHC2 NOX3 ZNF749
GABARAPL2 WIPF2 OSER1 GARRE1 CARMIL1 HAPSTR1 FBXO11 RALGPS2 IL12A GATA3 MEST GTF2I CASS4 AP4E1 PSG2 AP1G1 MPZL1 TLL1 CBLL1 EED VHL RFX7 TXNRD1 MFSD6 LMAN1
SLC35F5 SCYL2 ZBTB33 CHERP WDR82 IL2 TMEM50A SLC25A38 CDK13 ZNF227 MAPRE2 ZKSCAN8 DNAJA1 IGF2R MAP1LC3B CYP20A1 SARAF SCN7A SLC35A1 VAMP3 ZNF391 SUV39H2 ZNF254 ZBTB7C UGDH
PRP4K TAPBP SYF2 H1-5 KTN1 FOXD3 VN1R1 TBC1D22B DNASE2B ZNF480 ZNF214 NDUFA5 YPEL5 CRTAM ATP6V0C RINT1 ABT1 TBC1D15 ACOXL TESK1 MTCH1 PF4V1 HDAC2 MAPK1 HBP1
BBX SRC ZNF549 NCOA3 HSPA1A CUL2 ZFX GP6 TMCO1 BCL2L11 RTF2 HOXA2 ATXN7 ARF1 H2BC12 MYO5A ARL5A PURG PDE12 PALS1 CLIC4 ZNF682 TNFSF18 MAP3K7CL TEX12
CCDC69 GMPR LAMA4 MED21 SCARB1 GLUL CD164 EIF4H HERC4 CCDC186 WDR48 PRKAA1 GADD45G CABP5 TAF7L GAN GNAI1 IMPG1 PPP4R3A ZNF234 IKZF5 TM9SF2 SH2B3 SPACA1 MLEC
HOXA10 PSG5 IFRD1 ZNF37A ZNF345 SCRN3 ZDHHC7 CYSLTR1 TAPT1 FOXB1 DAND5 ZNF674 PPARA BMPR2 KRTAP9-9 CFAP68 ADAMTS8 LOC128966601 USP3 PKD2L2 MSH4 USP53 CFLAR SPICE1 PAPOLB
BCAP31 KNL1 MED6 USH2A PGCKA1 GNA13 GNRH1 FAM135A NCOA2 UFD1 KIF24 XIAP TIMM22 TOPORS CFAP43 ATG14 PTTG2 SNAP23 GPR18 ZXDB CMTM6 KLRC3 ETS1 RASA2 ETV3
TRAM2 SCAI IL3 MYLIP RPE65 MALT1 SNRK ITGA2B PRKCE EMC3 KLHL4 PPP1R13B ZNF585B ATP4B SIGLEC1 SRD5A3 GPATCH8 PTPN1 P2RY10 POU1F1 PPP4R3B ADRA1B CHURC1-FNTB EPB41 NUP153
RNF114 PRDX5 TAS2R10 ZBTB3 TXNIP SYPL1 TUFT1 MMP10 MAGIX KLF3 IKZF2 SETD2 RAB30 XPO7 RCAN3 STAT5B CDK17 SESN1 IFIH1 KCNV2 HSP90AB1 TRIM49B MBTD1 ZNF407 CD46
TIGD6 PDE6H ZFY RERE MED25 COL4A1 TRPC5 MACO1 NFATC3 FOXD2 LCOR GOLT1B BCO1 ATG5 PTPN21 MCHR1 IFNA8 SLAMF8 OR3A2 SUCO STX3 ZNF322 ZC3HAV1 IL17F CREG1
CHEK2 PPEF2 RAB11FIP1 CYP7A1 PBOV1 MMAB PRDM13 P4HA1 VOPP1 BTN3A1 FPR3 CIRSR RMC1 KCNJ3 CD160 ATXN3L ZMYM5 CYP51A1 SEPTIN11 BTC PTPN6 COTL1 CSPG4 SLC28A3 CCDC6
PHAF1 ZNF471 DHX8 SLC15A3 PI4K2A KLRC4 ZNF225 PTTG1IP MTMR7 CLEC2D ZFP69B MAMLD1 IPO8 TRPC3 USP7 TP53BP2 SHROOM2 STXBP6 GCM2 RAB3B ELP3 NPHP1 GNGT1 ARMC9 MCF2L2
QRICH1 TMEM123 SDCBP RAI1 GPR85 NOTCH1 SERPINB7 ST6GAL1 FASLG ZNF136 ACP3 GLRA3 AHSA1 DNAJB1 RNF125 GP5 TAS2R7 UBE2G1 TMED2 EXOC5 TPD52L2 ZMYM6 CDR2 KARS1 PPP2R5A
KRTAP1-3 IFNA2 RFPL1 YTHDF3 OR2J3 DRD3 H2BC14 ZNF493 RANBP9 VPS37C STRN HSF2 PPARGC1B SECISBP2L HCRT NDUFAF7 COL4A2 NR1D2 ZNF711 DIAPH3 STS USP12 GFI1B SEC14L1 PPARD
OGA RAVER2 TIE1 TRAK2 FKRP ZNF550 MON1B RASSF8 ERO1B BIRC3 MC5R LBX1 GTF3C3 ZNF492 LOC100996750 RAD21L1 DHX40 OSBP PHTF2 PIK3CB NMD3 PRCP CLDN8 CRKL CWC25
ASCL2 MTMR12 OXSR1 IGF1R CDC40 GOLGA6L9 YME1L1 CA8 POLR1D STAM2 NR1H2 SAMD9 PLA2R1 TNKS CD59 ST8SIA2 IP6K2 GSC2 NME8 CAVIN2 RIPK1 DLG1 NTSR2 PDE6C RRN3
ZNF442 ZNF362 NDUFAF5 PSORS1C2 IL26 SKI LMTK2 EFNA2 ATP6AP1 SCAF4 SEMA3D ZNF80 ZNF263 VCPKMT MAP3K2 LRRC2 RPUSD2 ACACA DENND2B ELAVL1 RNF11 AFF4 DOCK10 AOC2 ADGB
IL4 CCNK PACSIN2 KAT6A KCNA4 BUD31 TSPYL4 HSPE1 DCAF13 KLRB1 FNBP1 ACSM3 AGBL3 WASL GJD3 NOL12 KDELR2 ZFHX3 BTBD7 CETN2 SPSB3 KANSL2 GABRA3 HAUS3 PSMD3
GZMK LASP1 PPP3CC SLC16A1 ZNF132 SHB MORC3 SPATA17 TNRC6B SNRNP35 TEF ITGB6 PRKRIP1 GHR CPLX2 H2BC17 OLR1 PLA2G2F IFNA5 CCDC28A SPO11 TXNL4B ZNF155 MUC7 FBXO22
INVS FEZF2 AGER MAGEB3 IFNA6 MYRIP HACD3 FAABTP TM9SF3 SCN11A ZNF157 EDRF1 SNIP1 BDH1 LRAT ZNF350 DNAJC28 CNKSR2 DDHD2 PSG3 GPD2 ZNF81 KLHL20 RNF10 SQLE
NCK1 NPVF TLX3 KCTD20 OR2W1 RNF19A CLDN14 MFAP3L LRRTM4 HLA-E RALGDS CCDC144A ZNF250 GNE EIF2AK3 KMT2D AKAP5 HNRNPH3 CLDN5 CHRNB3 RXFP3 PAF1 PPP1R3A SMG1 NRDE2
BLZF1 SNX3 HSPA4 EGLN1 NRXN3 SCN9A COQ8B B3GALT2 LINC02854 GABARAPL1 CLEC1A RNMT TRAF6 PLGLB2 LPAR4 FBXO3 RHOH ADGRG1 SYTL2 TNIP3 PLEKHF2 GORASP1 SP100 BTK NPL
UFC1 IL21R NDEL1 NRIP3 CNTNAP3B TTC3 THSD1 ARHGAP6 KAT6B EFCAB14 APOL3 LINS1 TSPAN3 GNRHR TUBA8 GATA6 PDHX CXCL11 MROH9 KLF8 GPR87 CHRNB4 WBP11 FAM13C PELP1
BAHD1 CYB5R3 TRMT9B OR2F2 CYTIP TJP1 DSTYK CDY1 OR2B2 PRDM10 SMR3A DNAJC3 TGFBR1 ADAMTS20 FAM120C CHIT1 TMOD3 SLC25A30 GLYAT ARHGAP25 PIGH GRIA1 ZC3H3 CD69 STX1A
AMELX TBX5 ZNF184 TRIM22 NRBP1 SCAP THRB AFDN YARS2 GOLGA6B PRPF18 CX3CL1 JAM3 ISCU ORC4 F2RL2 CACNA2D1 CMC2 TMEM156 CYP2R1 ZNF10 FETUB P2RX2 GTPBP10 CDC25C
FAM193A IFT74 YOD1 COX4I1 ZBTB1 ELK4 TBR1 IL10 GNAT3 CAMSAP1 TMBIM1 LRRC37A3 PCYOX1 SSTR1 CDH8 EYA3 IFNAR1 ARF4 ITGB8 IL12B POU6F2 RPA4 CYLD TAF9B ZNF813
RGS10 TMEM231 ERCC6 CGGBP1 S1PR5 PLEKHS1 KLRC4-KLRK1 OXTR F11R KIF5B VPS50 MICAL3 FAM8A1 LOC124907012 MORC1 OSBPL9 GLRA1 CWH43 PCDH7 CALU BRIP1 EPHA3 RFX3 NBR1 GCC1
HCRTR1 COPA FOXJ3 DCAF1 ZNF329 GDI2 HSD17B6 TBX21 RGPD1 PLEKHB2 RAD51B GRHL2 BCLAF1 ITK ZNF34 EXOC6B IL9 PTPN14 UGT2B4 IRAG2 FSHR FLT4 NEU2 NUAK2 RASA3
ATP6V1E1 NSUN7 MAGEC3 PSEN1 DDI2 TNFRSF10D CRISP3 MARCHF8 CRYBA1 KCNH6 SLC2A11 THAP9 PREX2 ARIH1 FOXE3 DENND2A DEF8 B3GALT5 RSRP1 ASTN2 MS4A2 ZNF551 BAG4 ST13 MAP3K13
UBL3 ABCC4 WWP1 KIAA0408 TWF1 CASK ITPKB DOT1L HS3ST3B1 RAB40A APMAP SYNPO2L PGRMC1 MSH6 CDH20 TRIM58 ITGB1 GTF2IRD2B ZSCAN2 CRTAP RBBP7 SH2D3C SPTLC2 SMARCA2 TRDN
MTMR14 FAM131B PPIAL4H DGKB B3GALT1 CD22 COBLL1 ZKSCAN2 TRAPPC6A GLG1 LNPEP ATP11B RPS6KA1 PPP1R15A ZNF343 CTAGE1 IL5 UVRAG DENND4C CAPN11 PRIM2 SPOCK3 ATP2A2 LAP3 MAX
CDH9 TRIB2 PLEKHO2 PIGC ERMP1 OR7C1 SLC6A9 PPP6R1 MMP9 ERCC6L ZNF12 CYTH3 YIPF3 ELOVL4 CD28 TUT4 COPS8 EZH1 ITGB3 CAPN7 PKIG ARK2N RYBP LARGE1 NPBWR2
HGD UBE2N LATS1 KRTAP2-3 OR2B6 UBXN7 CTDSP2 CENPI FOXN1 NAPG USP24 RAPGEF4 H2BC3 FRK LGALSL RUNX3 SCRIB RPS6KB1 LRCH3 IFNA1 PARP12 TEX264 KLRG1 CD19 RB1
POLR1A RBMXL2 H2BC15 HCN4 LDLRAP1 RAG2 PRRG4 CD2 KLHL24 GRIN2D SNX13 OR7A10 DAPK1 RAB7A FOXL1 BANK1 POLR2K SCGB1A1 IL18RAP DNAJB9 CRELD2 CNGB3 LRPAP1 C5AR2 ANKEF1
ZNF180 KIF13A MPPED2 ZBTB10 IMPG2 MLLT11 ADCY7 SAXO6 BEAN1 AVIL EXPH5 MYZAP PPP1CC NR3C1 PI3 MTM1 GPR63 NFKBIB RBM38 PHC3 SETMAR SAP30L ZNF668 CDKL5 THUMPD1

Decreased expression (638):
TIMM9, TCFL5, UBE3C, CDC20, STUB1, PPP2R3C, GALE, PCK2, AMDHD2, INTS3, C2CD5, MRPS16, MRPL12, SLC5A6, ASCC3, SCAND1, TLCD3A, CETN3, SKIC2, HEATR1, ETFB, ELAC2, ITGAE, IER3, NLRP2B,
CDK4, ITFG1, TUBB6, PSMG1, MYC, CHMP4B, ANKRD10, ZDHHC6, STX4, POLR2I, AURKB, RUVBL1, TRIB1, PLS1, TSPAN4, ABCB6, IFRD2, CD320, CNDP2, SUV39H1, IARS2, PREB, DUSP6, TXLNA, DECR1,
POLD4, DDB2, ARFIP2, STAMBP, RXYLT1, MYBL2, HADH, MAPK13, PIH1D1, MUS81, CIRBP, OXLD1, SLC50A1, NUP85, PYCR1, NENF, GAA, ACOD1, SLC37A4, RWDD2B, SLC25A10, ST6GALNAC2, PAFAH1B3, MELK, TOR1A,
TSNAX, RBKS, GEMIN6, GNPDA1, AGL, CCNA2, POLE2, SLC2A6, MSH5, NIPSNAP1, AKR7A2, ATP5F1D, ZMIZ1, SRRD, KIF14, LSM6, NIT1, ASF1B, CCNB2, MRPL30, MTG1, KHDC4, LDHD, PPCS, PSRC1,
SNF8, COQ4, FAM216A, MYL6B, DAZAP1, PAGR1, NCAPG2, NDUFAF3, HYI, DSG2, S100A13, RAP1GAP, PECR, ADO, MPV17, IPO4, PFAS, GSTZ1, PLEKHJ1, PPP1R14B, RBM15B, BCCIP, ARID5B, ZNF593, WDR43,
POLR3K, SLC30A9, GDF15, BIRC5, ICAM1, LCMT2, HGH1, CBR1, ZNF83, PYGL, DHRS4, STK25, S100A6, YTHDF1, HMGA2, FKBP3, PPP3CB, EBNA1BP2, PITPNM1, MTCH2, MYL9, ENOPH1, SRMS, ACADM, VPS35,
PPA2, GPX4, TCERG1, CELSR3, CTPS1, KEAP1, MYG1, EMC9, GNAS, TIMM8B, RMI1, ZNF688, CLCN2, HTRA2, RNF126, CHMP6, NELFE, RSU1, CEBPA, CENPE, VMP1, POLE, GCDH, FOXK2, MSRB1,
FASTKD3, SLIRP, MRPS7, XPNPEP1, GLB1L, RPP38, ORMDL2, THTPA, FOS, TERF2, GLOD4, ARHGAP1, METRN, PRMT3, GMPPB, AKAP11, ISOC1, MRPL58, MEA1, SLC25A13, DHX29, OXCT2, UBE2A, CBX5, HEBP1,
APOA4, MAP2K2, CNOT9, SPG11, CCDC86, NAT9, TRIP13, OXA1L, ZDHHC24, FAM131A, TIMM10, NDUFA7, RFC4, TMEM35B, DENND5A, NFKBIA, NABP2, IBTK, TIMM17B, RFC5, UROS, SUCLA2, CAVIN3, RCC1, CUTC,
MRGBP, EXOSC9, NUDCD3, NUTF2, ACY1, AKAP8, VIM, GALK1, AIMP2, BAX, BCKDK, UBA1, ENTR1, SURF2, RGS2, HACD1, NCDN, DNAAF5, JPT1, TBP, WDR77, TBC1D10C, MRPL19, SLC25A11, PCYT2,
DCK, NFIL3, BBS1, BOLA2B, PIGF, POLG2, TOP2A, NUP107, RPP25, NDUFS8, MRPL57, UQCRQ, LAMTOR2, RASSF7, FPGS, ENDOG, PAM16, PXMP2, ABCE1, AGAP4, USB1, POLR2G, ARAF, GRWD1, RPIA,
BRD9, PEX10, COA4, TNFRSF21, CERS1, PDE1B, UGGT2, ZMPSTE24, RUVBL2, SSH3, WDR12, CAPN10, MYCBP, SPOUT1, DUS1L, PEPD, ELOVL6, CYREN, VARS1, B3GAT3, NPM3, RPL26L1, CBR4, PPP2R3B, POLR1G,
HSD17B8, TNP1, LAD1, ALG5, DDX46, RPL36, HIF1A, NACC2, TRMT2A, CCP110, RFXANK, ANAPC2, POGLUT1, TRAPPC12, ARFGAP2, TELO2, MAD2L1, EIF2S1, PRKDC, CHIC2, ATP5MC1, QTRT1, NCLN, MCTS1, ATAD3A,
RBM3, RNF40, MAP4K4, ZNF274, LRRC61, CSTF3, DIXDC1, ATIC, TROAP, HOOK2, GMPPA, PTPRK, PPIP5K2, TERT, ZPR1, TLE6, COMMD8, MLST8, ATP5PD, CDHR2, POLDIP2, AGMAT, LOC124908558, LSM2, PNPO,
DPP8, C5, PDCD11, TDP1, TSR3, CASP8AP2, DARS1, ATRAID, RMDN1, LRFN4, DYNC2I1, LIF, TOPBP1, ALG6, MSTO1, IMPDH2, PPARG, AHR, HDAC4, MAP3K20, IFT88, DACT1, TPK1, FIBP, EIF5AL1,
PMS1, UTP11, CEP170, NUP42, VPS52, FGFR4, TP53RK, MYL5, ARMC7, HCFC1R1, NHLH1, MXRA8, ADISSP, BCL7C, PARD6A, METTL22, ARMCX6, OIP5, TMPRSS3, DUSP3, FGF4, PTPRE, UAP1L1, GTPBP3, PTGES2,
ATXN2, GPN3, TNKS2, MRPL11, AK8, PRR3, GTF3A, HERPUD1, DPH2, PSMC3IP, DENND10, RAP1GDS1, PHF7, ARPC4-TTLL3, DYNC1I2, OSGEP, SLC39A4, CDKN1B, COA3, TNK1, MRPL17, ICAM2, ACD, CENPX, ARHGAP5,
CAMTA2, BYSL, TEX30, MTMR11, PGLS, GPN2, SPATA20, CFP, HAT1, CLEC11A, NT5C, SNRNP40, GYS1, MED22, UBE2V2, SZT2, CRLF1, TBL3, MED13, EXO1, CDCA8, TAF9, HABP4, PARP4, NDUFC1,
TRIP6, SEH1L, GINS4, ADAMTS1, USP11, RIOX2, PHKG2, GADD45GIP1, MZB1, ECH1, CDC7, PDE1A, ZNF76, AKR7A3, EXOSC8, NUP88, APEX2, POLR2L, POLL, CDK2, MBIP, ZBTB35, MAT2A, ASL, TRABD,
MRPL3, CUEDC2, FTSJ1, BEGAIN, ACOT8, APBA3, RPS6KA4, AAAS, SMYD5, RPS29, SLC25A32, SLC35E3, PRRX2, TIPIN, TP53I3, SULT1A2, GPX7, MISP, DGKD, CCL13, CH25H, LOC128031832, EIF2B4, DDX56, CHAF1A,
ATF4, STK16, DFFA, PSMB10, FOXM1, GATB, STMN4, TEDC2, RNF128, KCNA5, FABP5, SYN1, PFN1, TCEAL4, GMNN, CNMD, PDSS1, GOLGA8N, RNF208, HDAC6, CEND1, CDKN3, DAPL1, MTREX, GEMIN2,
NEK4, RHOT2, RPA3, TMEM126B, NDUFA13, TASOR, JMJD4, BAK1, A1CF, PGAP6, MAPK9, PUS3, EEF1AKMT4-ECE2, KRI1, HSPB2, EEF1B2, ZDHHC4, GBX1, CAB39, TOLLIP, MRTO4, WDR18, PGPEP1, SLC16A6, AK6,
SPDL1, GTF2H1, THYN1, PRPF4, FBXW4, PYCARD, ANAPC10, DEFA6, MCM10, PUS1, LSM5, WASHC4, FANCI, CENPS-CORT, THOP1, GLRX3, WRAP53, SCAMP5, MOB3B, MAPK12, EIF5, POLD3, CUL9, EEF2KMT, POLD1,
RNF220, UCHL3, SLC39A1, PRKACG, TMEM222, TMEM131L, ERCC2, CCDC90B, SNX11, SF3A2, CLTCL1, CCNH, BAZ1A, LZTR1, SUZ12, GGT5, MRPS33, TRNAU1AP, ASPM, MRPL33, STT3A, DNAJC16, BCS1L, NDUFB1, VCAN,
CSRNP2, NSMCE4A, ZNF580, EDEM1, EIF6, PORCN, SQSTM1, AP1AR, LDHC, DNA2, LOC124907837, NXPH3, CCNE1, DDX42, PAQR4, NSA2, TKFC, SEPHS1, SEMA4A, TFB1M, LRP3, GTPBP2, CLCC1, MACROD1, FSCN3,
GAMT, TIMM13, FRZB, ZNF692, LTBR, LBHD1, CTDSP1, PRR14, MTX1, ZMAT5, RNASEH2A, MSRB2, RUSC2
